# BRD-K56348092

Organism: Homo sapiens
Source: Harmonizome dataset LINCS L1000 CMAP Chemical Perturbation Consensus Signatures
Set type: small molecule perturbation
Association: gene-small molecule associations by differential expression of gene following small molecule perturbation
Measurement: gene expression by L1000 assay

Increased expression (11):
ALDOA EPHA3 PRPSAP1 NGRN ST8SIA1 AMPD1 LDHAL6B LYZ ADARB2 SAC3D1 DUS1L

Decreased expression (11):
RAB11FIP2, EMX2, BTG3, GRIK4, LPAR3, KLK5, NPPA, ATP7A, SART3, MTNR1B, ADH5
